# LJP005 MCF7 24H-NVP-AEW541-10

Organism: Homo sapiens
Source: Enrichr library LINCS L1000 Chem Pert
Set type: genes differentially expressed after treatment with a drug or compound
Resource: https://clue.io/

Up-regulated or higher (78):
BNIP3L, TXNIP, YPEL5, TRIM2, TLE1, SFRP1, CD46, FOXN3, PNRC1, WDR45, TNFSF10, FOXO4, FDFT1, KDM3A, PRUNE2, PIP5K1B, GADD45B, H2AC6, NAV2, PIK3IP1, STXBP1, MSMO1, TRPM4, INSIG1, ZNF91,
RND3, CHGB, SQLE, FDPS, SNHG32, SCD, RB1CC1, LDLR, KRT15, TPP1, RNF43, OPTN, WASHC4, RABAC1, STOM, MAN1A1, GPNMB, NUPR1, SC5D, FRY, CYP51A1, DDIT4, ACKR3, BTG1, TESC,
CCNG2, DEPP1, A2M, MARCHF8, FGFR1, LPIN1, ERBB3, KDM4B, C1QB, HMGCS1, CD44, TARBP1, PIM1, ANXA3, RRAGC, IRS2, CAMK2N1, ATF4, KLHL24, HSD17B11, MAFB, TBXA2R, HBP1, MTSS1, EFNA1,
CD163, ABCC5, WIPI1

Down-regulated or lower (69):
ABCD3, ATAD2, BTG3, CCNA2, CCND1, CCNE2, CDC25A, CDC42, CDC6, CDK1, COL3A1, COL5A1, COPS4, CSE1L, CX3CR1, CYBA, CYCS, DTL, EED, EIF5A, FAS, FEN1, GINS1, GINS2, H2AX,
HAT1, HPRT1, HSPA8, LAGE3, LAPTM4B, LIG1, LMNB1, MCM10, MCM2, MCM4, MCM5, MCM6, MYBL2, MYCBP, NAT1, NAV3, NID2, PBK, PCLAF, PDGFRA, PLAC8, PLAT, POLE2, POLR3K, PTGS2,
RANBP1, RBP1, RGS4, RHOBTB3, RPA3, RRM1, S100A2, S100A7, SKP2, SLC26A2, SRSF3, SUV39H1, TIPIN, TLR4, TMPO, TYMS, VRK1, YWHAE, ZWINT
